# CPC019 VCAP 24H-BRD-K90970920-10.0

Organism: Homo sapiens
Source: Enrichr library LINCS L1000 Chem Pert
Set type: genes differentially expressed after treatment with a drug or compound
Resource: https://clue.io/

Up-regulated or higher (40):
ADGRE5 ADM AKAP13 AKT1 ASIC2 BTF3P11 BZW1 CALM1 CBFA2T2 CCDC144A CCL5 CDK10 CDKN2D CLCN7 CNOT6 CRIPT DHDDS DHRS12 DSG2 DSN1 EAF2 EHMT1 GABRB3 GYS1 H4C4
INPP1 LDAH NAXD NOTCH1 PAK4 PLS1 PPIL2 PPP2R5D SMARCA4 TMCO1 UBE3C ZSCAN5A ZSWIM1 ZWILCH ZWINT

Down-regulated or lower (30):
- ZNF93 (zinc finger protein 93)
- ZNHIT3 (zinc finger HIT-type containing 3)
- ZRSR2 (zinc finger CCCH-type, RNA binding motif and serine/arginine rich 2)
- ZYX (zyxin)
- ZNRF4 (zinc and ring finger 4)
- ZNF839 (zinc finger protein 839)
- IFNGR1 (interferon gamma receptor 1)
- NPAS2 (neuronal PAS domain protein 2)
- ZSCAN16 (zinc finger and SCAN domain containing 16)
- POLR1HASP (POLR1H antisense, pseudogene)
- ZZEF1 (zinc finger ZZ-type and EF-hand domain containing 1)
- ZP2 (zona pellucida glycoprotein 2)
- KLK13 (kallikrein related peptidase 13)
- ZPBP (zona pellucida binding protein)
- L1CAM (L1 cell adhesion molecule)
- ZNHIT2 (zinc finger HIT-type containing 2)
- ZNF79 (zinc finger protein 79)
- LSM14A (LSM14A mRNA processing body assembly factor)
- NRF1 (nuclear respiratory factor 1)
- ZNF84 (zinc finger protein 84)
- ZNHIT6 (zinc finger HIT-type containing 6)
- AGK (acylglycerol kinase)
- IDUA (alpha-L-iduronidase)
- BPESC1 (blepharophimosis, epicanthus inversus and ptosis candidate 1)
- ZNHIT1 (zinc finger HIT-type containing 1)
- ZNF783 (zinc finger protein 783)
- ZSCAN12 (zinc finger and SCAN domain containing 12)
- SLC29A1 (solute carrier family 29 member 1 (Augustine blood group))
- IDS (iduronate 2-sulfatase)
- LYRM1 (LYR motif containing 1)
